Signature: THROMBIN
Species: Homo sapiens
Database: PTMsigDB
Category: sites that change under a treatment, curated by PhosphoSitePlus

Proteins with sites that go up (16):
- AKT1 (AKT serine/threonine kinase 1): S473 up; T308 up; PMID 11825911, 14623889, 17210830, 19261611, 12181443, 10874027
- HSPB1 (heat shock protein family B (small) member 1): S78 up; S82 up; PMID 12096113, 1730670
- ITGB3 (integrin subunit beta 3): Y773 up; PMID 18398066, 8631894
- MAPK1 (mitogen-activated protein kinase 1): T185 up; Y187 up; PMID 16840783, 17052767, 11502744, 17525735, 15826939, 19261611 and 1 more
- MAPK14 (mitogen-activated protein kinase 14): T180 up; Y182 up; PMID 15475493, 16467309
- MAPK3 (mitogen-activated protein kinase 3): T202 up; Y204 up; PMID 16840783, 17052767, 17525735, 11502744, 19261611, 16467309
- MYL12B (myosin light chain 12B): S20 up; T19 up; PMID 14709404, 15567063, 10233893, 15710622, 15826939
- MYL9 (myosin light chain 9): S20 up; PMID 15056655, 15333633, 26152729
- NFKBIA (NFKB inhibitor alpha): S32 up; PMID 15843586, 16920985
- PLA2G4A (phospholipase A2 group IVA): S505 up; PMID 9468497, 15826939
- PPP1R12A (protein phosphatase 1 regulatory subunit 12A): T696 up; T853 up; PMID 14709404, 11739394, 15567063, 16219803
- PRKCD (protein kinase C delta): T507 up; Y313 up; PMID 18652571, 17570831
- PTK2 (protein tyrosine kinase 2): Y397 up; PMID 14656986, 12387730
- RELA (RELA proto-oncogene, NF-kB subunit): S536 up; PMID 15557193, 17012367, 16467309
- SHC1 (SHC adaptor protein 1): Y317 up; PMID 10598576, 15826939
- SRC (SRC proto-oncogene, non-receptor tyrosine kinase): Y419 up; PMID 17570831, 17012367, 16920985, 16126727, 18362147, 25947380
